Set: LJP006 BT20 24H-fostamatinib-10
Species: Homo sapiens
Database: Enrichr library LINCS L1000 Chem Pert
Set type: genes differentially expressed after treatment with a drug or compound
Resource: https://clue.io/

Up-regulated or higher (56):
ACADVL, AGR2, AKR1C1, AMACR, BCL6, CD36, CDKN2C, CEBPA, CHI3L1, CLEC11A, CPE, CPS1, CYP4B1, CYP4F3, EDNRB, ELAPOR1, ESR1, F13A1, FRZB, GPC3, GUSBP3, H1-2, H2AC6, H2BC12, H2BC12L,
H2BC21, H2BC5, HGF, MAF, MAOA, ME1, MPPED2, MX2, P4HTM, PCM1, PIK3R3, PLCB3, PRKCD, RAMP1, RAP1GAP, ROBO1, RPS4Y1, RTN2, SECISBP2L, SELENBP1, SH3BP5, SPDEF, SQSTM1, STAB1, SULT1A1,
TFPI, TSC22D3, TSKU, TSPAN13, TSPAN8, UCP2

Down-regulated or lower (108):
ACTA2, ALDH1A3, AMIGO2, ANXA3, AREG, ARHGAP29, CA2, CALD1, CAV1, CAV2, CAVIN1, CCN1, CCN2, CD59, CDC42EP3, CDH3, CLDN1, CNN3, COL10A1, COL11A1, COL4A1, COL4A2, CORO1C, CXCL12, EFHD1,
EREG, FGFBP1, FHL1, FHL2, FLNB, FOSL1, FOSL2, FSTL1, FXYD5, GADD45A, GATA3, GBP1, GJB3, GPRC5A, GTPBP8, H4C3, ID1, IGFBP7, IGLL1, IL32, INHBA, ITGA6, JUN, KRT14, KRT16,
KRT17, KRT6B, LAMC2, LAPTM4B, LDHB, LDLR, LGALS1, LRRC15, MAFF, MET, MFAP5, MICAL2, MMP7, MYBL2, MYL9, MYOF, NBL1, NNMT, NREP, NRIP1, OAT, OLFM4, PALLD, PAM, PEA15,
PI3, PLAC8, PLAU, PRSS23, RAI14, REEP5, RRAS2, S100A10, S100A2, S100A7, SAMD4A, SDC1, SERPINB5, SFN, SLC38A1, SNAP25, SPRED2, SPTBN1, TAGLN, TFAP2B, TGFB1I1, THBS1, TLCD3A, TNFRSF12A, TPM1,
TRIM29, TUBB6, UPP1, VCAN, VCL, VEGFA, VGLL1, VSNL1
